# CPC013 A375 6H-BRD-K62970326-10.0

Organism: Homo sapiens
Source: Enrichr library LINCS L1000 Chem Pert
Set type: genes differentially expressed after treatment with a drug or compound
Resource: https://clue.io/

Up-regulated or higher (53):
ACSF2, ACTL8, AK2, AKR1C3, APMAP, ARHGAP19, ARHGAP28, ARID4B, ATP2A3, CBLL1, CDC14B, CDH3, CFAP68, COPZ2, CSNK1G1, CYP51A1, DAXX, DHX9, DTNA, EIF3J, FSCN1, FSD1, GPATCH1, GTF2H2B, HCN2,
HLA-DRA, HOMER2, IGFBP1, ITGA4, JUN, KIF5C, LAP3, MAP2K7, MNAT1, NPEPL1, NRXN2, P2RY2, PGGHG, PKLR, PRPF18, PWP1, RAD50, RBKS, REEP4, RETREG2, RPA1, RREB1, SLC1A4, SMNDC1, SOX11,
TAF1A, TCERG1, YJU2

Down-regulated or lower (32):
AAGAB ACOX1 ADD3 ADH5 ADK APOE ARHGAP15 ASF1B ATXN7L1 BCL2A1 BRCA2 BRWD1 BZW1 CLEC11A COL8A1 CTTN DHRS2 DYRK2 GUF1 IL21R INF2 PROM1 PSMC6 PSMD2 PYY
RAB27A SUGCT TALDO1 TANC2 TEDC2 ZNF821 ZNF83
